CPC006 A375 6H-BRD-K49371609-0.09
Homo sapiens, Enrichr library LINCS L1000 Chem Pert

Set type: genes differentially expressed after treatment with a drug or compound
Resource: https://clue.io/

Up-regulated or higher (72):
- ABCA6 (ATP binding cassette subfamily A member 6)
- ADAM17 (ADAM metallopeptidase domain 17)
- ADCK2 (aarF domain containing kinase 2)
- ALG12 (ALG12 alpha-1,6-mannosyltransferase)
- ALPK1 (alpha kinase 1)
- AMDHD2 (amidohydrolase domain containing 2)
- APRT (adenine phosphoribosyltransferase)
- BCL2L10 (BCL2 like 10)
- C6orf47 (chromosome 6 open reading frame 47)
- CALCRL (calcitonin receptor like receptor)
- CAPN10 (calpain 10)
- CCND2 (cyclin D2)
- CCR1 (C-C motif chemokine receptor 1)
- CD24 (CD24 molecule)
- CDC45 (cell division cycle 45)
- CDK16 (cyclin dependent kinase 16)
- CEACAM6 (CEA cell adhesion molecule 6)
- CHD8 (chromodomain helicase DNA binding protein 8)
- CLCN6 (Cl-/H+ antiporter 6)
- CMTM6 (CKLF like MARVEL transmembrane domain containing 6)
- CNOT7 (CCR4-NOT transcription complex subunit 7)
- COPZ1 (coat protein complex I subunit zeta 1)
- CROCCP3 (CROCC pseudogene 3)
- DDX28 (DEAD-box helicase 28)
- DGUOK (deoxyguanosine kinase)
- DRD1 (dopamine receptor D1)
- EI24 (EI24 autophagy associated transmembrane protein)
- EPS8L2 (EPS8 signaling adaptor L2)
- FRZB (frizzled related protein)
- GGCX (gamma-glutamyl carboxylase)
- HUNK (hormonally up-regulated Neu-associated kinase)
- HUS1 (HUS1 checkpoint clamp component)
- IDH3A (isocitrate dehydrogenase (NAD(+)) 3 catalytic subunit alpha)
- IDS (iduronate 2-sulfatase)
- IFT81 (intraflagellar transport 81)
- IGFBP1 (insulin like growth factor binding protein 1)
- IL12A (interleukin 12A)
- ITGB5 (integrin subunit beta 5)
- KCND3 (potassium voltage-gated channel subfamily D member 3)
- KCNH4 (potassium voltage-gated channel subfamily H member 4)
- KIF22 (kinesin family member 22)
- KIR3DL1 (killer cell immunoglobulin like receptor, three Ig domains and long cytoplasmic tail 1)
- KLHL20 (kelch like family member 20)
- KLRK1 (killer cell lectin like receptor K1)
- LAMB4 (laminin subunit beta 4)
- LDOC1 (LDOC1 regulator of NFKB signaling)
- LHCGR (luteinizing hormone/choriogonadotropin receptor)
- LIN7A (lin-7 cell polarity scaffold A)
- MTCL1 (microtubule crosslinking factor 1)
- MTMR8 (myotubularin related protein 8)
- NOX1 (NADPH oxidase 1)
- NPHS2 (NPHS2 stomatin family member, podocin)
- NPRL3 (NPR3 like, GATOR1 complex subunit)
- NR4A2 (nuclear receptor subfamily 4 group A member 2)
- OPRM1 (opioid receptor mu 1)
- P4HA2 (prolyl 4-hydroxylase subunit alpha 2)
- PGRMC1 (progesterone receptor membrane component 1)
- PROM1 (prominin 1)
- PTMA (prothymosin alpha)
- PTPRC (protein tyrosine phosphatase receptor type C)
- RREB1 (ras responsive element binding protein 1)
- RTN3 (reticulon 3)
- SEC63 (SEC63 protein translocation regulator)
- SLC26A1 (solute carrier family 26 member 1)
- TBC1D1 (TBC1 domain family member 1)
- TCERG1 (transcription elongation regulator 1)
- TMT1A (thiol methyltransferase 1A)
- WASHC3 (WASH complex subunit 3)
- YRDC (yrdC N6-threonylcarbamoyltransferase domain containing)
- ZKSCAN4 (zinc finger with KRAB and SCAN domains 4)
- ZWILCH (zwilch kinetochore protein)
- ZXDC (ZXD family zinc finger C)

Down-regulated or lower (80):
- AASS (aminoadipate-semialdehyde synthase)
- ACAA1 (acetyl-CoA acyltransferase 1)
- ADAM22 (ADAM metallopeptidase domain 22)
- ADH5 (alcohol dehydrogenase 5 (class III), chi polypeptide)
- AGK (acylglycerol kinase)
- AHNAK (AHNAK nucleoprotein)
- AICDA (activation induced cytidine deaminase)
- ALDH1L1 (aldehyde dehydrogenase 1 family member L1)
- ALDH9A1 (aldehyde dehydrogenase 9 family member A1)
- ANGPTL2 (angiopoietin like 2)
- APOE (apolipoprotein E)
- ARRB2 (arrestin beta 2)
- ATP2C1 (ATPase secretory pathway Ca2+ transporting 1)
- ATP8B4 (ATPase phospholipid transporting 8B4 (putative))
- AURKA (aurora kinase A)
- BABAM2 (BRISC and BRCA1 A complex member 2)
- BBS4 (Bardet-Biedl syndrome 4)
- CADM4 (cell adhesion molecule 4)
- CD6 (CD6 molecule)
- CD86 (CD86 molecule)
- CDC42 (cell division cycle 42)
- CENPC (centromere protein C)
- CEP131 (centrosomal protein 131)
- CPSF6 (cleavage and polyadenylation specific factor 6)
- CROCC (ciliary rootlet coiled-coil, rootletin)
- CSRP1 (cysteine and glycine rich protein 1)
- DDX4 (DEAD-box helicase 4)
- DLAT (dihydrolipoamide S-acetyltransferase)
- DMAC2L (distal membrane arm assembly component 2 like)
- DNAAF2 (dynein axonemal assembly factor 2)
- DNM3 (dynamin 3)
- DOP1A (DOP1 leucine zipper like protein A)
- DSN1 (DSN1 component of MIS12 kinetochore complex)
- DUSP1 (dual specificity phosphatase 1)
- EML3 (EMAP like 3)
- FKBP4 (FKBP prolyl isomerase 4)
- FLOT1 (flotillin 1)
- GABRB3 (gamma-aminobutyric acid type A receptor subunit beta3)
- GAS2 (growth arrest specific 2)
- GOSR2 (golgi SNAP receptor complex member 2)
- HFE (homeostatic iron regulator)
- HSPH1 (heat shock protein family H (Hsp110) member 1)
- IGHM (immunoglobulin heavy constant mu)
- IPO13 (importin 13)
- IQCH (IQ motif containing H)
- IQGAP1 (IQ motif containing GTPase activating protein 1)
- KIR2DL1 (killer cell immunoglobulin like receptor, two Ig domains and long cytoplasmic tail 1)
- LPGAT1 (lysophosphatidylglycerol acyltransferase 1)
- LYRM1 (LYR motif containing 1)
- MELK (maternal embryonic leucine zipper kinase)
- MOK (MOK protein kinase)
- MTERF3 (mitochondrial transcription termination factor 3)
- NOSIP (nitric oxide synthase interacting protein)
- NRAS (NRAS proto-oncogene, GTPase)
- NUP93 (nucleoporin 93)
- NUSAP1 (nucleolar and spindle associated protein 1)
- OARD1 (O-acyl-ADP-ribose deacylase 1)
- PGRMC1 (progesterone receptor membrane component 1)
- PPIB (peptidylprolyl isomerase B)
- PPP1R17 (protein phosphatase 1 regulatory subunit 17)
- PRDM14 (PR/SET domain 14)
- PRR5 (proline rich 5)
- PSIP1 (PC4 and SRSF1 interacting protein 1)
- PTK2B (protein tyrosine kinase 2 beta)
- RAB3GAP1 (RAB3 GTPase activating protein catalytic subunit 1)
- RALA (RAS like proto-oncogene A)
- RBKS (ribokinase)
- RFX5 (regulatory factor X5)
- S100A6 (S100 calcium binding protein A6)
- SEC61A2 (SEC61 translocon subunit alpha 2)
- SFN (stratifin)
- SIRT3 (sirtuin 3)
- SNHG20 (small nucleolar RNA host gene 20)
- SNTB2 (syntrophin beta 2)
- SOX11 (SRY-box transcription factor 11)
- STAT5B (signal transducer and activator of transcription 5B)
- TWF2 (twinfilin actin binding protein 2)
- USP6NL (USP6 N-terminal like)
- ZC3H7B (zinc finger CCCH-type containing 7B)
- ZNF451 (zinc finger protein 451)
